# CPC006 A673 6H-sb 216763-10.0

Organism: Homo sapiens
Source: Enrichr library LINCS L1000 Chem Pert
Set type: genes differentially expressed after treatment with a drug or compound
Resource: https://clue.io/

Up-regulated or higher (72):
ABCA6, ACLY, ACOT9, ADCK2, ADD3, ADRA1A, ADRA2A, ALPG, ANXA11, AP1M2, AP2S1, ARHGAP25, ATG9A, ATP2B2, BLNK, BLOC1S1, BRF2, C6orf47, CCNA1, CD4, CD47, CDKN1C, CDV3, CHRNA3, CIB2,
CPNE3, DTNB, ECHDC1, EPB41L1, EPS15, ERBB3, FAM13B, FEZ2, FRS3, GNAI3, GORASP2, GREM2, HESX1, IFNA2, IL16, IL17RC, IMPG1, INVS, ITM2B, ITSN1, KAZALD1, KDM4C, LMO4, LSM14A, MAOB,
MAP2K2, MARS1, MEIS3P1, NBR1, NCR3, NFIL3, OR2W1, OR7C1, PLEKHH3, PLXND1, PRELP, PTMA, RNF167, RNF34, RRAGA, TADA3, TEFM, THRA, TMEM63A, ULK2, UTP25, ZNF10

Down-regulated or lower (62):
AAMDC, AARS1, ACAA2, ADD3, AIPL1, AMELY, ANK2, ANKRD12, ASAP2, ASS1, BEX4, BPESC1, CA5BP1, CADM1, CCDC40, CDKN2A, CEP164, CHIC2, COIL, COL10A1, COPZ1, CORO1A, CRTC1, CXCR4, DAG1,
DECR2, DGCR6L, DICER1, DNMT1, EPOR, FAM120A, FAM76A, FAT1, FSD1, GAPDH, HTR3A, KLHL20, LGALS8, LHFPL6, MET, MTCL1, NPEPL1, OXA1L, PLPBP, PPP1R14B, REEP4, RPA1, RREB1, SERPINB13, SLC27A3,
SMC4, TAF6, TALDO1, TANC2, TGFB3, TGFBR2, TSPAN6, ZNF783, ZNF79, ZNHIT2, ZNHIT6, ZWINT
